Set: omeprazole-4951
Species: Homo sapiens
Database: Harmonizome dataset CMAP Signatures of Differentially Expressed Genes for Small Molecules
Set type: small molecule perturbation
Association: gene-small molecule associations by differential expression of gene following small molecule perturbation
Measurement: gene expression by microarray

Increased expression (98):
- TRIM10 (tripartite motif containing 10)
- TLR5 (toll like receptor 5)
- WDTC1 (WD and tetratricopeptide repeats 1)
- PRPF18 (pre-mRNA processing factor 18)
- ZMAT4 (zinc finger matrin-type 4)
- PPFIA3 (PPFI scaffold protein A3)
- SBNO1 (strawberry notch homolog 1)
- PLAU (plasminogen activator, urokinase)
- KCNS1 (potassium voltage-gated channel modifier subfamily S member 1)
- PRB1 (proline rich protein BstNI subfamily 1)
- TTC9 (tetratricopeptide repeat domain 9)
- VIPR2 (vasoactive intestinal peptide receptor 2)
- EIF3F (eukaryotic translation initiation factor 3 subunit F)
- SERGEF (secretion regulating guanine nucleotide exchange factor)
- STS (steroid sulfatase)
- DMP1 (dentin matrix acidic phosphoprotein 1)
- ZNF440 (zinc finger protein 440)
- OVGP1 (oviductal glycoprotein 1)
- MARK4 (microtubule affinity regulating kinase 4)
- PCDHB11 (protocadherin beta 11)
- NME5 (NME/NM23 family member 5)
- SDC2 (syndecan 2)
- RELB (RELB proto-oncogene, NF-kB subunit)
- LY6G6C (lymphocyte antigen 6 family member G6C)
- IQSEC2 (IQ motif and Sec7 domain ArfGEF 2)
- ADGRA2 (adhesion G protein-coupled receptor A2)
- CCDC85C (coiled-coil domain containing 85C)
- SULT4A1 (sulfotransferase family 4A member 1)
- INHBA (inhibin subunit beta A)
- FBXO40 (F-box protein 40)
- GPC3 (glypican 3)
- CNOT9 (CCR4-NOT transcription complex subunit 9)
- ARAP1 (ArfGAP with RhoGAP domain, ankyrin repeat and PH domain 1)
- FGF16 (fibroblast growth factor 16)
- ALDH1A3 (aldehyde dehydrogenase 1 family member A3)
- RBFOX1 (RNA binding fox-1 homolog 1)
- KIF3C (kinesin family member 3C)
- ZNF609 (zinc finger protein 609)
- CYP2C9 (cytochrome P450 family 2 subfamily C member 9)
- FUT6 (fucosyltransferase 6)
- HIF3A (hypoxia inducible factor 3 subunit alpha)
- RNF122 (ring finger protein 122)
- TPSG1 (tryptase gamma 1)
- BIRC7 (baculoviral IAP repeat containing 7)
- SLC7A9 (solute carrier family 7 member 9)
- AKAP13 (A-kinase anchoring protein 13)
- PBXIP1 (PBX homeobox interacting protein 1)
- FURIN (furin, paired basic amino acid cleaving enzyme)
- CYP1A1 (cytochrome P450 family 1 subfamily A member 1)
- NFKBIB (NFKB inhibitor beta)
- LTBP2 (latent transforming growth factor beta binding protein 2)
- MTMR7 (myotubularin related protein 7)
- CFAP69 (cilia and flagella associated protein 69)
- DAGLA (diacylglycerol lipase alpha)
- MEG3 (maternally expressed 3)
- POFUT1 (protein O-fucosyltransferase 1)
- PSG4 (pregnancy specific beta-1-glycoprotein 4)
- SRSF7 (serine and arginine rich splicing factor 7)
- SYNE3 (spectrin repeat containing nuclear envelope family member 3)
- VIPR1 (vasoactive intestinal peptide receptor 1)
- SLC2A11 (solute carrier family 2 member 11)
- DLX2 (distal-less homeobox 2)
- PKNOX2 (PBX/knotted 1 homeobox 2)
- CD226 (CD226 molecule)
- SCN10A (sodium voltage-gated channel alpha subunit 10)
- CBFA2T2 (CBFA2/RUNX1 partner transcriptional co-repressor 2)
- KIF1C (kinesin family member 1C)
- PAK4 (p21 (RAC1) activated kinase 4)
- GSK3A (glycogen synthase kinase 3 alpha)
- OSGIN1 (oxidative stress induced growth inhibitor 1)
- NOTCH4 (notch receptor 4)
- CYP1B1 (cytochrome P450 family 1 subfamily B member 1)
- AKR1B10 (aldo-keto reductase family 1 member B10)
- CASP1 (caspase 1)
- NAALAD2 (N-acetylated alpha-linked acidic dipeptidase 2)
- RPS4Y1 (ribosomal protein S4 Y-linked 1)
- SLC17A7 (solute carrier family 17 member 7)
- PCDHGA10 (protocadherin gamma subfamily A, 10)
- PLEKHG3 (pleckstrin homology and RhoGEF domain containing G3)
- NOP16 (NOP16 nucleolar protein)
- EPYC (epiphycan)
- FYB1 (FYN binding protein 1)
- MTRF1L (mitochondrial translation release factor 1 like)
- SPEF1 (sperm flagellar and cilia associated 1)
- ARVCF (ARVCF delta catenin family member)
- PCDHGB5 (protocadherin gamma subfamily B, 5)
- FGF5 (fibroblast growth factor 5)
- LRRC15 (leucine rich repeat containing 15)
- ZNF415 (zinc finger protein 415)
- ISL1 (ISL LIM homeobox 1)
- CCDC71 (coiled-coil domain containing 71)
- ZNF493 (zinc finger protein 493)
- TNNT3 (troponin T3, fast skeletal type)
- OR2B6 (olfactory receptor family 2 subfamily B member 6)
- GJB3 (gap junction protein beta 3)
- ALDH1L1 (aldehyde dehydrogenase 1 family member L1)
- NEUROG2 (neurogenin 2)
- NEURL1 (neuralized E3 ubiquitin protein ligase 1)

Decreased expression (99):
- ABHD17B (abhydrolase domain containing 17B, depalmitoylase)
- ACIN1 (apoptotic chromatin condensation inducer 1)
- ACOT8 (acyl-CoA thioesterase 8)
- AP4M1 (adaptor related protein complex 4 subunit mu 1)
- APOD (apolipoprotein D)
- ATP6V0D1 (ATPase H+ transporting V0 subunit d1)
- BAG4 (BAG cochaperone 4)
- BCAS4 (breast carcinoma amplified sequence 4)
- BSG (basigin (Ok blood group))
- C1orf35 (chromosome 1 open reading frame 35)
- CABYR (calcium binding tyrosine phosphorylation regulated)
- CCT6B (chaperonin containing TCP1 subunit 6B)
- CGA (glycoprotein hormones, alpha polypeptide)
- CLIC3 (CLIC family member 3)
- CORO1A (coronin 1A)
- CTAGE9 (CTAGE family member 9)
- CYB5R1 (cytochrome b5 reductase 1)
- CYP26A1 (cytochrome P450 family 26 subfamily A member 1)
- DAP (death associated protein)
- EAF2 (ELL associated factor 2)
- EDC4 (enhancer of mRNA decapping 4)
- EML4 (EMAP like 4)
- EPHX1 (epoxide hydrolase 1)
- ERCC1 (ERCC excision repair 1, endonuclease non-catalytic subunit)
- ERN2 (endoplasmic reticulum to nucleus signaling 2)
- FAM30A (family with sequence similarity 30 member A)
- FBXL15 (F-box and leucine rich repeat protein 15)
- FBXL6 (F-box and leucine rich repeat protein 6)
- FER (FER tyrosine kinase)
- FOXO3 (forkhead box O3)
- FUZ (fuzzy planar cell polarity protein)
- GALT (galactose-1-phosphate uridylyltransferase)
- GCHFR (GTP cyclohydrolase I feedback regulator)
- GFOD1 (Gfo/Idh/MocA-like oxidoreductase domain containing 1)
- GFPT2 (glutamine--fructose-6-phosphate transaminase 2)
- GLS2 (glutaminase 2)
- GPR87 (G protein-coupled receptor 87)
- GPS1 (G protein pathway suppressor 1)
- H1-10 (H1.10 linker histone)
- HNRNPUL2 (heterogeneous nuclear ribonucleoprotein U like 2)
- HSPA1L (heat shock protein family A (Hsp70) member 1 like)
- IFI27 (interferon alpha inducible protein 27)
- IFI6 (interferon alpha inducible protein 6)
- IFITM2 (interferon induced transmembrane protein 2)
- IFT70A (intraflagellar transport 70A)
- IKZF5 (IKAROS family zinc finger 5)
- IMP3 (IMP U3 small nucleolar ribonucleoprotein 3)
- ISG15 (ISG15 ubiquitin like modifier)
- KAT2A (lysine acetyltransferase 2A)
- KIF18A (kinesin family member 18A)
- LINC00339 (long independently transcribed non-coding RNA 339)
- LMNB1 (lamin B1)
- MDK (midkine)
- METTL16 (methyltransferase 16, RNA N6-adenosine)
- MOGS (mannosyl-oligosaccharide glucosidase)
- NDRG1 (N-myc downstream regulated 1)
- NOL6 (nucleolar protein 6)
- NPY1R (neuropeptide Y receptor Y1)
- NVL (nuclear VCP like)
- OTUD3 (OTU deubiquitinase 3)
- PCBP4 (poly(rC) binding protein 4)
- PCSK7 (proprotein convertase subtilisin/kexin type 7)
- PLEKHO1 (pleckstrin homology domain containing O1)
- PLP2 (proteolipid protein 2)
- POLR2J2 (RNA polymerase II subunit J2)
- POMZP3 (POM121 and ZP3 fusion)
- PPP2R1A (protein phosphatase 2 scaffold subunit Aalpha)
- PRMT7 (protein arginine methyltransferase 7)
- RAB17 (RAB17, member RAS oncogene family)
- RAD54L (RAD54 like)
- RBM42 (RNA binding motif protein 42)
- RFNG (RFNG O-fucosylpeptide 3-beta-N-acetylglucosaminyltransferase)
- RIGI (RNA sensor RIG-I)
- S100A4 (S100 calcium binding protein A4)
- SCAF4 (SR-related CTD associated factor 4)
- SERPINH1 (serpin family H member 1)
- SIGIRR (single Ig and TIR domain containing)
- SLC25A23 (solute carrier family 25 member 23)
- SLC39A7 (solute carrier family 39 member 7)
- SLC44A1 (solute carrier family 44 member 1)
- SMG9 (SMG9 nonsense mediated mRNA decay factor)
- SMPDL3B (sphingomyelin phosphodiesterase acid like 3B)
- SPRY2 (sprouty RTK signaling antagonist 2)
- STRN (striatin)
- SUOX (sulfite oxidase)
- SUSD4 (sushi domain containing 4)
- TCTA (T cell leukemia translocation altered)
- TSPAN1 (tetraspanin 1)
- TUBA3C (tubulin alpha 3c)
- UAP1L1 (UDP-N-acetylglucosamine pyrophosphorylase 1 like 1)
- UBE2D4 (ubiquitin conjugating enzyme E2 D4)
- UQCC1 (ubiquinol-cytochrome c reductase complex assembly factor 1)
- VAV1 (vav guanine nucleotide exchange factor 1)
- WDR91 (WD repeat domain 91)
- XYLT2 (xylosyltransferase 2)
- ZNF273 (zinc finger protein 273)
- ZNF329 (zinc finger protein 329)
- ZNF665 (zinc finger protein 665)
- ZNF668 (zinc finger protein 668)
